Gene list: BRD-K38477985_-666_A375_6.0_h_10.0_um
Species: Homo sapiens
Database: Harmonizome dataset LINCS L1000 CMAP Signatures of Differentially Expressed Genes for Small Molecules
Set type: small molecule perturbation
Association: gene-small molecule associations by differential expression of gene following small molecule perturbation
Measurement: gene expression by L1000 assay

Increased expression (44):
- 1060P11.3
- ARHGAP29 (Rho GTPase activating protein 29)
- ARHGEF2 (Rho/Rac guanine nucleotide exchange factor 2)
- ASNS (asparagine synthetase (glutamine-hydrolyzing))
- ATF3 (activating transcription factor 3)
- BTG1 (BTG anti-proliferation factor 1)
- CCNG2 (cyclin G2)
- CEBPB (CCAAT enhancer binding protein beta)
- CEBPG (CCAAT enhancer binding protein gamma)
- CHIC2 (cysteine rich hydrophobic domain 2)
- CLDN3 (claudin 3)
- DDAH1 (dimethylarginine dimethylaminohydrolase 1)
- DDIT3 (DNA damage inducible transcript 3)
- DDIT4 (DNA damage inducible transcript 4)
- DHRS2 (dehydrogenase/reductase 2)
- ETS1 (ETS proto-oncogene 1, transcription factor)
- FHL2 (four and a half LIM domains 2)
- GADD45A (growth arrest and DNA damage inducible alpha)
- GADD45B (growth arrest and DNA damage inducible beta)
- H1-2 (H1.2 linker histone, cluster member)
- HDAC9 (histone deacetylase 9)
- HERPUD1 (homocysteine inducible ER protein with ubiquitin like domain 1)
- HMOX1 (heme oxygenase 1)
- HSPA6 (heat shock protein family A (Hsp70) member 6)
- IFRD1 (interferon related developmental regulator 1)
- KDELR3 (KDEL endoplasmic reticulum protein retention receptor 3)
- KLF5 (KLF transcription factor 5)
- MAP1LC3B (microtubule associated protein 1 light chain 3 beta)
- MCL1 (MCL1 apoptosis regulator, BCL2 family member)
- MTHFD2 (methylenetetrahydrofolate dehydrogenase (NADP+ dependent) 2, methenyltetrahydrofolate cyclohydrolase)
- PHGDH (phosphoglycerate dehydrogenase)
- PMAIP1 (phorbol-12-myristate-13-acetate-induced protein 1)
- PNKP (polynucleotide kinase 3'-phosphatase)
- PTX3 (pentraxin 3)
- SERTAD2 (SERTA domain containing 2)
- SHMT2 (serine hydroxymethyltransferase 2)
- SLC1A4 (solute carrier family 1 member 4)
- SLC38A1 (solute carrier family 38 member 1)
- SLC7A11 (solute carrier family 7 member 11)
- TAF1D (TATA-box binding protein associated factor, RNA polymerase I subunit D)
- TES (testin LIM domain protein)
- TNNT1 (troponin T1, slow skeletal type)
- TPR (translocated promoter region, nuclear basket protein)
- TXNIP (thioredoxin interacting protein)

Decreased expression (22):
- DUSP4 (dual specificity phosphatase 4)
- CHGB (chromogranin B)
- HSPA8 (heat shock protein family A (Hsp70) member 8)
- PTGER4 (prostaglandin E receptor 4)
- IQGAP2 (IQ motif containing GTPase activating protein 2)
- CCL8 (C-C motif chemokine ligand 8)
- REG3A (regenerating family member 3 alpha)
- AHNAK2 (AHNAK nucleoprotein 2)
- ZNF512B (zinc finger protein 512B)
- TUBA4A (tubulin alpha 4a)
- PCSK1 (proprotein convertase subtilisin/kexin type 1)
- AKR1C2 (aldo-keto reductase family 1 member C2)
- GNAS (GNAS complex locus)
- FASTKD5 (FASTK mitochondrial RNA regulator 5)
- HPGD (15-hydroxyprostaglandin dehydrogenase)
- AKR1C1 (aldo-keto reductase family 1 member C1)
- GPATCH8 (G-patch domain containing 8)
- TNFSF10 (TNF superfamily member 10)
- C1S (complement C1s)
- MREG (melanoregulin)
- SPINK1 (serine peptidase inhibitor Kazal type 1)
- GRWD1 (glutamate rich WD repeat containing 1)
